Organism: Homo sapiens
Source: CM4AI KOLF21J CRISPRi Gene Perturbation Atlas, Harmonizome

Up-regulated genes (288):
ABCA12, ABCB1, ABHD1, ABHD14B, ABI3, ABO, ABTB1, ACOX2, ADAM7, ADAMTS18, ADCY6, AKAP12, AKNAD1, ALDOB, AMIGO1, ANPEP, AQP7, ARHGAP30, ASPA, ATP10B, AXIN2, B3GALT2, B3GNT8, B4GALNT1, BEST3,
BOLA2B, BRD1, C10orf105, C19orf85, C1orf116, C2orf72, C3orf38, C4orf50, C9orf40, CABP4, CCDC194, CCDC43, CCDC86, CCDC87, CCND3, CCR10, CCT6A, CD200R1, CD79A, CD8B, CFAP74, CHRD, CHRM3, CHRNB3, CIMAP2,
CIMIP6, CLCN4, CLCNKB, CLEC19A, CLPX, CNGA4, CNTN5, CNTNAP4, COL5A3, CPHXL, CPLX1, CROCC2, CRYBA4, CSRNP1, CYGB, CYP2A13, CYP2F1, DBH, DDX4, DDX60L, DERA, DKC1, DNAI1, DNAJC5B, DNAJC5G,
DOK7, DRD3, DYNLRB2, DYNLT1, ECEL1, ECM1, EIF4A3, EIF4E3, ELFN2, ELOA2, EMILIN1, ENPP6, EPHA3, EPYC, ERVV-2, ETNPPL, EVI2A, FAAP20, FAM110A, FAM86B1, FBXO47, FCRLB, FETUB, FGF18, FSBP,
FXYD5, FZD1, GALT, GCH1, GIMAP4, GJA4, GJA5, GLIPR1L2, GNG8, GOLGA6A, GPR34, GPR87, GRAPL, GSTT4, H1-6, H3C13, H3C14, H4C1, HEPHL1, HMCN1, HMGCLL1, HMGN4, HSP90B1, HTR3E, HTR6,
ICAM5, IFT88, IGFLR1, ITGAL, ITGB7, ITPKA, IZUMO3, KCTD15, KIDINS220, KLK4, KLLN, LAMB4, LCN10, LEKR1, LHX1, LILRB3, LIMD2, LRRC3, LRRC31, LRRC38, LRRC55, LSM1, LST1, LTBP2, LY6G6C,
LYST, LZTR1, MALT1, MAN2A1, MED28, MED8, METTL9, MGARP, MIF, MIS12, MPZ, MRC1, MRE11, MSX2, MTNAP1, MUC13, MUCL3, MXRA5, MYH2, NCR3LG1, NDRG1, NEU4, NFAM1, NHERF4, NIPSNAP3B,
NLRP2, NME5, NME8, NR4A2, NRTN, NUDT18, NXPH3, NYX, OPN1SW, OR2A5, OR4E2, OR56A3, OR56A4, OTOP2, OTUB2, P2RY2, PAG1, PAPOLG, PASD1, PCDHGA6, PDE6G, PDZD9, PFN1, PGBDF, PHF24,
PHYHD1, PIK3C2G, PKDCC, PKP3, PMF1, POMT1, PRAM1, PRM1, PTGER3, PTH2, PTPRQ, PVRIG, PYGO1, RAG2, RAMACL, RAMP3, RANBP1, RASGRP3, RASL10B, RBM44, REN, RFC1, RGPD1, RIPOR1, RLN1,
RNASE4, RNF39, RPL24, RSPH4A, SCARF1, SERTM2, SFT2D3, SH3TC2, SHC2, SIAH3, SLC19A3, SLC28A3, SLC2A2, SLC30A10, SLC31A2, SLC35B1, SLC35D3, SLC36A2, SLC46A1, SMCO3, SMPD4, SOCS2, SPAG9, SPATA31E1, SPHK1,
SPINT4, SRSF3, SRSF9, SSU72, STIM1, SV2B, TEX38, TGM1, TMEM102, TMEM31, TNFSF8, TRABD2A, TSC22D1, TSC22D2, TSLIG3B, TSSK4, TUBB1, TUT1, UBXN4, UCHL5, VAC14, VIP, VWF, WDR75, WFDC10A,
WNK4, YIPF6, YY2, ZACN, ZBTB42, ZC2HC1B, ZFAND5, ZFAT, ZKSCAN2, ZNF239, ZNF615, ZNF835, ZSCAN21

Silenced gene: SLC25A33
